Gene list: THOC5 KD human GSE42327 sample 2858
Species: Homo sapiens
Database: Enrichr library Gene Perturbations from GEO
Study: GSE42327
Set type: genes differentially expressed after knockdown, knockout, mutation or overexpression of the named gene
Resource: http://www.ncbi.nlm.nih.gov/geo/

Up-regulated or higher (261):
AARS1 ACADM ACOT13 ACOT9 ADGRE5 ADM AHCY AK3 AKR1B1 ANXA1 ANXA2 APOO ARPC1B ASPH ATF4 ATL3 ATP5F1C ATP5MK ATP5PF ATP6V0B ATP6V1E1 ATP6V1F B2M BLOC1S2 BMP2
BOLA3 BTBD1 BZW1 C15orf61 C18orf32 C1QBP CAP1 CCNG1 CD46 CD55 CD83 CDK2AP1 CDKN1A CDKN1B CEBPB CERS2 CETN3 CGA CHCHD2 CKLF CMC2 COX5A COX6C COX7A2 COX8A
COXFA4 CREG1 CREM CT83 CTSL CXCR4 CYFIP1 CYSTM1 DDX39A DHFR DLD DPM3 DUSP1 DUT DYNLT1 DYNLT2B EEF1B2 EIF1 EIF1AX EIF3CL EIF3D EIF3I EIF3J EPAS1 EPHA2
EREG ERRFI1 FAM50A FASTKD3 FHL2 FTH1 FTH1P5 FYTTD1 GABARAPL2 GALNT2 GAPDH GAPVD1 GARS1 GBE1 GCSHP5 GDF15 GGCT GLO1 GLRX GNS GPRC5A GSTO1 GYG1 HADHB HDAC1
HIF1A HIGD1A HINT1 HLA-A HLA-B HLA-C HLTF HSBP1 HSPA8 IARS1 IARS2 ID1 ID2 IER3 ISCU ITGA2 KHDC4 KYNU LBR LDHA LOC100129361 LOC100506676 LOC100507625 LPCAT1 MAFF
MAPK6 MAT2A MCUR1 MDH1 MDH2 MGST2 MGST3 MIEN1 MKNK2 MRPL3 MRPL33 MRPS21 MRPS30 MSMO1 MT-CO1 MT-ND2 MT1H MT1HL1 MT1X MT2A MTR NARS1 NAXE NDUFA1 NDUFAB1
NDUFB2 NDUFB5 NDUFB9 NEAT1 NEK7 NHP2 NME1 NPC1 NPTN NRDC NT5C3B ODC1 OPHN1 OXCT1 PDHX PFDN2 PGM1 PHLDA2 PHYH PIGP PLA2G4A PLOD2 PMAIP1 PMP22 PPA1
PPIA PPIF PRDX2 PRDX4 PRXL2A PSAP PSMA6 PSMB7 PSMD14 PTP4A2 RAB31 RAB6A RAP1GAP2 RHOQ RNASEK RND3 RNF11 RNF145 RNF149 RPL12 RPL19 RPL27 RPL35 RPL37A RPL41
RPL8 RPL9 RPLP0 RPN2 RPS17 RPS18 RPS19 RPS26 RPS27L RPS4X RPSA RUVBL1 S100A11 S100P SARAF SAT1 SEC31B SERPINE2 SLC12A7 SLC16A6 SLC20A1 SLC25A3 SLC3A2 SLC7A11 SLC7A5
SLPI SMS SNHG19 SNHG6 SOD1 SOD2 SPINK13 SPPL2A SSR4 STK17A STOM TATDN1 TBCA TDP2 TERF2IP TIGAR TIMP1 TM4SF1 TM9SF2 TMEM106C TMEM126A TNFRSF12A TOP1 TPI1 TRIB3
TSC22D1 TYMS UAP1 UBC UBE2N VAMP8 VDAC2 XPOT YBX1 YES1 YTHDF2

Down-regulated or lower (339):
PBK, YWHAB, FSTL1, FBL, NXN, SMC4, TUBA1A, ABHD3, IGFBP7, CAV1, GALNT7, CFL2, SC5D, VCL, CDKN2C, COPB2, GNG12, ADAM9, CKS1B, FUCA2, HSD17B10, APEX1, SF3B5, RAB5IF, C6orf62,
BAG1, GMFB, SLC39A10, TMSB10, SPTSSA, ACTC1, CLPTM1L, AHRR, SERP1, SMC1A, EIF4G2, SUMO2, RPS9, PCNP, RSL24D1, PCBP1, PALLD, RAD21, SCIN, IFITM3, ATP1B3, TPD52, ARMCX6, KIF11, UBE2E3,
STAG2, TMED10, PTTG1, OLR1, DENND6A, SKA2, RPL36A, H3-3B, PRSS21, PLS3, HSP90B1, SNRPG, LAMTOR5, RPL36AL, TAF7, OAZ1, HSPA1A, PLEKHA2, LUZP6, EID1, FZD10, MRFAP1, RPL26, DEPDC7, TPD52L1,
SNCA, WNT5A, CCN5, PTRHD1, RTN3, YAP1, TIMP2, EFEMP1, RPL15, RACGAP1, ITGAV, NNMT, NAA50, COX7A2L, PTMAP5, MTRR, OLFML2A, GTF2IP1, RAP2C, CKS2, H2AZ1, TGFBI, PTMA, TOMM5, SERF2,
TALDO1, MAGEA6, NUP107, MGAT2, CSRP1, PRDX1, MAGEA1, DSG2, H2AC6, DPYSL2, DYNLT3, FBXO30, ROCK2, CAP2, FTL, CCZ1, GSTM3, DEGS1, MRPL9, SGPP1, CCNH, TUBB3, NUCKS1, NR3C1, HEATR5A,
COQ5, EEF1D, TAX1BP3, SRP14, ACTB, IMP3, H2AZ2, H2BC6, SNRPD3, ZMAT3, ATP2B1, TMCO1, ARL6IP5, ATP5PB, KIF20A, CD24, TMEM123, RPL3, SSR2, H4C3, TAGLN2, ANP32B, TMED7, HSP90AB1, NACA,
PAIP1, RAB9A, PRC1, MTARC1, RHOBTB1, SNRPD2, ITGAE, MIR1244-3, TOP2A, HMGN1, MTCH1, H2BC7, HNRNPC, CRIM1, SEH1L, PGAM1, PXDN, KRT18, AKR1C3, SEC11A, LAPTM4A, HNRNPA0, ARPC5, TM2D2, LIMA1,
ALPP, UBQLN2, TUBB, CCDC6, TRAM1, YWHAQ, LGALS1, S100A4, ANP32A, SOAT1, TMEM165, NAA38, MARCKSL1, TMEM183BP, MCAM, EIF3E, CTR9, SGK1, HNRNPK, C12orf57, HMGB1, TMBIM4, H2BC9, RAB34, C19orf33,
SLTM, AGL, C5orf15, EEIG2, CD63, SFN, SPIN4, MARCKS, KPNA3, LANCL1, CLU, ITM2B, HSPB1, MFSD1, LY6K, DEK, IDH1, HAT1, H2BC5, MAT2B, CIAO2A, RPL4, PPP1CC, KPNA2, H1-2,
NUDT15, RPL11, ANXA3, TUBA4A, TCEAL9, CPS1, CRIP1, SMIM15, TUBB4B, HMGN4, WDR83OS, FEN1, TIMMDC1, MYL6, RTN4, MAMDC2, PNRC1, ARL6IP1, H2AC19, IFITM2, PTGES3, RPL13A, TOP2B, AQP3, MEOX1,
HSP90AA1, TPM1, CLIC4, LPL, PPT1, RAD51AP1, COPB1, SELENOT, HNRNPH2, HSPA1B, C14orf119, SLF1, SERPINH1, NDFIP2, OIP5-AS1, EMC4, PSMB6, SETP4, ANLN, COMMD8, GMNN, BEX3, HP1BP3, SLC25A6, TM7SF3,
TMSB4X, HNRNPA1L2, H2BC12, SRP9, UBE2L3, ATP1B1, RPS13, HEG1, TMEM41B, MYL12A, IFI30, PRDX6, MAGEA3, KRT10, RAP1B, LXN, SS18L2, SNRPB, SELENOF, FERMT2, AXL, HACD2, LASP1, FGD5-AS1, DDIT4,
PRSS23, ID3, TGFBR3, NCOA4, FZD6, MTDH, POLR2L, ORMDL2, HMGN3, ARF4, TCEAL1, PRR11, HPRT1, TMEM14C, EFR3A, ANXA5, SRSF2, UXT, H2BC12L, TUBA1C, KPNB1, HNRNPA1P10, KARS1, UBE2C, RAN,
TUBB6, ASPM, H3P6, YME1L1, DSTN, EIF2D, ERH, SACK1D, COL5A2, CCN1, CDK1, YWHAZ, TCIM, NSA2
